Organism: Homo sapiens
Source: Harmonizome dataset GEO Signatures of Differentially Expressed Genes for Kinase Perturbations
Set type: kinase perturbation
Association: gene-kinase associations by differential expression of gene following perturbation of kinase
Measurement: gene expression by microarray

Increased expression (300):
KDSR, RACGAP1, PRKDC, LMBR1, FANCI, HS3ST3A1, ZMYND8, HJURP, PBDC1, FOXO1, ASPM, PRPF4, YARS1, KPNA2, WDR76, SSBP1, SLCO2A1, FLNB, PITPNC1, PIK3R1, LPIN1, MASTL, ABLIM3, ITGB5, UNC5B,
PYGB, THSD4, KRT6A, PAX8, KIF2C, NAV2, HIRIP3, UBE2D2, PPP1R14C, TFCP2L1, PHGDH, SQLE, MARS1, ANP32B, ELP1, ATIC, HARS1, CDCP1, DIAPH3, S100A10, DUSP7, TUBB4B, OPN1SW, ANXA5, CCT6A,
BOP1, RAP1GAP2, NEMP1, IARS1, UBE2L3, CMBL, NCAPD2, ITGA6, ERBB2, TGM6, SDC4, ANAPC5, IGF2BP2, ZPR1, KRT6B, ARF1, SLC35B4, MSN, BCL2L1, GEN1, SACS, FKBP4, CAPN2, TICRR, CKS2,
CHCHD3, FAM111A, RNF113B, PLK1, ODC1, GCN1, IPO5, LAMC2, RRP1, ERGIC1, DSG3, ZBTB10, H1-2, SND1, HEATR1, NPM3, RPL36A, DDIT4, LARP1, ITPR3, DNAJB7, FUT8, MCM8, KARS1, LIN54,
PVR, WDR74, PRPF19, MMGT1, THRAP3, PARP1, NOL10, RFC2, ATP2B2, CIT, IMPDH2, CCT8, SEH1L, RAD51, RSAD2, STX2, CLCN6, HSPA9, ETV5, DEK, SMC1A, MCM2, TOP2A, CCDC15, GLRX3,
SNRPA, SLC20A1, SFXN1, TARS1, TPM3, DPYSL2, CCNF, PRKCA, TCEA1, KIF21B, MED24, ILKAP, RAD51C, WBP11, TSBP1, BLMH, EIF3B, OSBPL6, SHMT2, BNIP3, GALNT15, NUCLEOLIN, MKI67, TGFBI, RUVBL2,
SART3, SHQ1, CKS1B, NARS1, HNRNPCL2, H3C2, TTK, LBR, PDCD11, BNC1, PPIL1, AHCY, ERLIN1, RPS13, CFAP298, KRT18, CDC45, TIMM22, AATF, SCNN1G, RPL9, NSDHL, PON2, TCOF1, FUOM,
RFWD3, RRM1, PRC1, PRDX6, POLR1C, ECT2, PFKP, CDKN3, SULF2, TRMT6, SYN3, OGFOD1, ADSL, KCMF1, RAN, MYEOV, ANLN, CCNA1, UBE2I, ATAD2, ATAD5, DYNC1H1, APBB2, NUP153, TBC1D31,
HMOX2, ZCCHC7, MYO19, CDCA2, SLC43A3, GART, TACC2, MAP4K4, EIF3A, FAF1, CENPU, MAP4, NOP14, PLK4, SPTBN1, DOCK9, CORO1C, EMC1, GOT1, APPL1, FNDC9, UTP6, CCT5, CSE1L, CFAP97,
PFAS, TUBA1C, GARS1, PITHD1, KAT7, HIP1, NUP35, AREG, LPL, UBR4, PRKAR1B, NRN1L, HSPD1, DBF4B, HPCAL1, MED14, TTLL12, C6orf52, HELLS, POLR1E, ABCC2, SNRPC, TSC22D3, GNG5, TEX10,
COASY, KPNB1, DDX21, SLC7A2, TRAPPC10, E2F7, NF2, NCAPG2, AGO2, RAD18, PSMF1, YWHAE, RPS27A, YBX1, PAQR8, IPO7, NUP188, EMP3, CENPA, PSMC3, KHSRP, TBC1D8, CYP51A1, JPT1, ELP3,
PSIP1, TUBB, YWHAH, RNASEH2A, KNTC1, RRM2B, FDPS, SORD, PABPC4, CCNA2, KNL1, PES1, ZCCHC9, NAP1L2, HSPH1, EIF2B2, ASNS, LRPPRC, SGTB, RPL39L, HACD1, H3C3, GMDS, NSMCE1, FOXM1

Decreased expression (300):
SLC37A1, ATP6V1B1, ADM2, INPPL1, AKAP8L, ATP6V0E1, ZNF501, PLXNB1, BHLHE41, TGFBR2, FAAH2, MAP3K4, RIPK4, TTC19, BAG1, ID1, ETS1, EXOC7, C3, NUCB1, LEPROTL1, PSAP, SASH1, PC, B4GALT1,
PXDC1, TNS3, CLDN7, MARK2, ADCY3, TSPAN31, SEMA3F, C5orf24, GSR, LY6G5C, CITED2, TIGD2, PBX1, PMEPA1, CYTH2, SQSTM1, GLIPR1L2, MAPKAPK2, LYPD3, ZFAND5, ERV3-1, LIF, SUMF2, GLCCI1, OTUD5,
CLDN1, PER2, CRIM1, LAPTM4A, COL5A2, PLPP3, DHRS3, DDX17, CALR, IER2, RHOQ, ZNFX1, TCF25, TAS1R1, GLUL, CCNL2, HGSNAT, ALDH1A3, HMGCL, SIK1, IQSEC1, ARHGAP35, NECAP2, WBP1, IGBP1,
PRKCD, HSPA1A, NFE2L2, LRPAP1, CTSD, HIVEP1, CHMP3, ARID5B, TOM1, C1orf116, MOAP1, BHLHE40, YPEL3, JUNB, EXT1, LYPLA2, PTTG1IP, FERMT2, SMOC1, BTLA, DOCK8, UST, RHOBTB3, GDI1, BTG1,
KCNG4, EIF3H, JUN, CREBBP, PDXK, SCRN1, SNX30, RAB11FIP1, CD55, GRHL2, CASP10, PTPRF, NTN4, SNAI1, DNAJC4, GABARAP, ATP10A, ADD1, SCD, ETV6, CFAP52, PLK2, SLC39A9, PLAAT3, SEPHS2,
GSTK1, RARRES1, ZSWIM6, MSLN, LXN, EPB41L1, PROM2, CHGA, GAS6, L1CAM, IGFBP3, HLA-G, PGAP3, IL4R, ANKFY1, ST6GAL1, PCDHA3, REEP5, ITPK1, MYD88, RIN2, FZD6, ZFP36L1, NPTN, ZNF740,
PDP1, CLSTN1, FOS, NRXN1, EFNA5, GBF1, TTC39C, SMAD2, LTBP1, MUC16, SH3PXD2A, WIPI1, ELF3, SNX19, IFT122, RHOD, MLLT3, SCPEP1, SECISBP2, SOD2, CEBPE, UBXN6, IGF1R, FMO4, ESYT2,
AGR2, SLC10A7, GRN, OR2M2, RHOV, CTSA, PCGF3, CHMP1B, RNF121, HLA-F, RALGDS, ACSF2, NFKB2, CNDP2, HEXIM1, ST14, EVI2A, ECHDC1, FAM8A1, ACSL5, FAM217A, CLPTM1, SLITRK6, C19orf53, CHMP1A,
PPP1R15A, GDPD5, WDR1, LGALS3, RC3H1, ZNF608, NREP, RAB11FIP4, HLA-B, PHYH, AMOTL2, CLINT1, ZNF263, ROBO1, PIK3C2B, PLAU, ITGB2, RMND5B, MARCKS, EDN1, KDM3B, FBXO32, CCDC171, SELENOP, SPTAN1,
AZGP1, PGRMC2, GBP2, SAT1, FYTTD1, NOL4L, MYH10, SLC35E2A, LDLR, NEIL1, ARHGEF17, SERPINE1, SLPI, ARSD, JAK1, MFSD1, ST6GALNAC6, PTPRU, CARMIL1, ZKSCAN1, CCDC6, RDH10, PTK7, ACP2, CYP4F2,
SLC38A7, KIFC3, DCBLD1, CA13, MOCOS, GM2A, HLA-A, NDST1, CHP1, ABHD4, EFEMP1, GOLPH3, PSPC1, NCOA1, TP63, CCN2, CDC42EP3, PTPRM, LINC01963, MRFAP1, WFDC2, MMP7, TFAP2A, OSBPL2, PRICKLE1,
CTNNB1, UBB, CRIP2, DHPS, PPP1R3B, OS9, BICC1, SMARCC2, ACO1, MTFR1L, CYBRD1, USP46, ACADVL, TNFRSF11B, LATS2, EPHA2, ACTB, LAMP1, TAX1BP3, COL12A1, MED13L, FZD7, EIF4EBP2, CNNM2, SAR1A

Gene set: EGFR_drugactivation_30_GDS4361
Study: GDS4361
Link: http://www.ncbi.nlm.nih.gov/geo/query/acc.cgi?acc=GDS4361
